CPC004 HA1E 24H-pregnenolone succinate-10.0
Homo sapiens, Enrichr library LINCS L1000 Chem Pert

Set type: genes differentially expressed after treatment with a drug or compound
Resource: https://clue.io/

Up-regulated or higher (40):
- HAVCR1 (hepatitis A virus cellular receptor 1)
- LGR5 (leucine rich repeat containing G protein-coupled receptor 5)
- ARL3 (ARF like GTPase 3)
- EPS15 (epidermal growth factor receptor pathway substrate 15)
- RPL28 (ribosomal protein L28)
- ACSF2 (acyl-CoA synthetase family member 2)
- NPAS2 (neuronal PAS domain protein 2)
- CETN3 (centrin 3)
- CHCHD7 (coiled-coil-helix-coiled-coil-helix domain containing 7)
- LDHC (lactate dehydrogenase C)
- CAV2 (caveolin 2)
- NUBP2 (NUBP iron-sulfur cluster assembly factor 2, cytosolic)
- ASMT (acetylserotonin O-methyltransferase)
- SASH3 (SAM and SH3 domain containing 3)
- CACNB2 (calcium voltage-gated channel auxiliary subunit beta 2)
- SMPD1 (sphingomyelin phosphodiesterase 1)
- CA14 (carbonic anhydrase 14)
- EPS8 (EGFR pathway substrate 8, signaling adaptor)
- FERMT2 (FERM domain containing kindlin 2)
- ACTL7A (actin like 7A)
- ARHGAP35 (Rho GTPase activating protein 35)
- JAK3 (Janus kinase 3)
- TJAP1 (tight junction associated protein 1)
- AKAP13 (A-kinase anchoring protein 13)
- TAFAZZIN (tafazzin, phospholipid-lysophospholipid transacylase)
- DTNA (dystrobrevin alpha)
- ASRGL1 (asparaginase and isoaspartyl peptidase 1)
- CTRB2 (chymotrypsinogen B2)
- OGT (O-linked N-acetylglucosamine (GlcNAc) transferase)
- NOLC1 (nucleolar and coiled-body phosphoprotein 1)
- ATP2A3 (ATPase sarcoplasmic/endoplasmic reticulum Ca2+ transporting 3)
- GATA2 (GATA binding protein 2)
- GATA3 (GATA binding protein 3)
- ARHGAP28 (Rho GTPase activating protein 28)
- MROH9 (maestro heat like repeat family member 9)
- CCDC25 (coiled-coil domain containing 25)
- FKBP1A (FKBP prolyl isomerase 1A)
- MUSK (muscle associated receptor tyrosine kinase)
- RPAIN (RPA interacting protein)
- PPP2R5D (protein phosphatase 2 regulatory subunit B'delta)

Down-regulated or lower (52):
- ATP2C1 (ATPase secretory pathway Ca2+ transporting 1)
- EFCAB11 (EF-hand calcium binding domain 11)
- TES (testin LIM domain protein)
- CTDP1 (CTD phosphatase 1)
- ANK1 (ankyrin 1)
- COPS8 (COP9 signalosome subunit 8)
- CYP2A7 (cytochrome P450 family 2 subfamily A member 7)
- CDC27 (cell division cycle 27)
- EPAS1 (endothelial PAS domain protein 1)
- TALDO1 (transaldolase 1)
- ABHD6 (abhydrolase domain containing 6, acylglycerol lipase)
- HNRNPA3 (heterogeneous nuclear ribonucleoprotein A3)
- ACOX1 (acyl-CoA oxidase 1)
- CORIN (corin, serine peptidase)
- TANC2 (tetratricopeptide repeat, ankyrin repeat and coiled-coil containing 2)
- BID (BH3 interacting domain death agonist)
- ASF1B (anti-silencing function 1B histone chaperone)
- ADSS2 (adenylosuccinate synthase 2)
- CTDSP1 (CTD small phosphatase 1)
- APOD (apolipoprotein D)
- XK (X-linked Kx blood group antigen, Kell and VPS13A binding protein)
- MFNG (MFNG O-fucosylpeptide 3-beta-N-acetylglucosaminyltransferase)
- KXD1 (KxDL motif containing 1)
- ABCD3 (ATP binding cassette subfamily D member 3)
- COPS7B (COP9 signalosome subunit 7B)
- ADAM18 (ADAM metallopeptidase domain 18)
- ASGR2 (asialoglycoprotein receptor 2)
- XBP1 (X-box binding protein 1)
- DPY19L2P2 (DPY19L2 pseudogene 2)
- ANKRD12 (ankyrin repeat domain 12)
- CBFA2T2 (CBFA2/RUNX1 partner transcriptional co-repressor 2)
- ATXN2L (ataxin 2 like)
- CDK5RAP3 (CDK5 regulatory subunit associated protein 3)
- DHRS7 (dehydrogenase/reductase 7)
- CHRDL1 (chordin like 1)
- OPLAH (5-oxoprolinase, ATP-hydrolysing)
- IDUA (alpha-L-iduronidase)
- KLHL27 (kelch like family member 27)
- CELF2 (CUGBP Elav-like family member 2)
- CD81 (CD81 molecule)
- BRCA2 (BRCA2 DNA repair associated)
- GRK5 (G protein-coupled receptor kinase 5)
- CD320 (CD320 molecule)
- RHOV (ras homolog family member V)
- GNB5 (G protein subunit beta 5)
- APOC4 (apolipoprotein C4)
- FMO2 (flavin containing dimethylaniline monoxygenase 2)
- CRHR2 (corticotropin releasing hormone receptor 2)
- PODNL1 (podocan like 1)
- APOOL (apolipoprotein O like)
- ATP9A (ATPase phospholipid transporting 9A)
- DDX60 (DExD/H-box helicase 60)
